Gene list: Erythromycin
Species: Homo sapiens
Database: Harmonizome dataset DeepCoverMOA Drug Mechanisms of Action
Description: Any of several wide-spectrum macrolide antibiotics obtained from actinomycete Saccharopolyspora erythraea (formerly known as Streptomyces erythraeus). (Chemical Entities of Biological Interest Ontology, CHEBI_48923)
Link: https://pubchem.ncbi.nlm.nih.gov/compound/12560
Set type: drug perturbation
Association: gene-small molecule associations by differential expression of gene following small molecule perturbation
Measurement: protein expression by mass spectrometry

High expression (99):
SAXO6 MIGA2 ABHD18 ADCY10 GREB1 MARCHF7 FER1L5 INO80D RPS26 KLHL24 CNPY2 SET PRELID1 PLD6 ENO1 HSCB SPRTN ERCC8 TTLL4 B3GALNT1 FKBP1A RUNDC1 LZTS1 RNF19A PML
COL6A3 PPM1H SNRPC RPS21 ALG14 ZNF428 KDM4C FZD3 TSSC4 ALKBH6 LEPROTL1 CNEP1R1 PGBD1 RASSF1 APOBEC3G ZNF776 TRIM37 TTC31 RASGRP2 TMC4 VPS54 FGFBP1 PARPBP COMMD6 TOR1AIP2
CDC42EP3 GALNT18 PPIL2 ZDHHC8 PMPCA FGFR1 SPTBN5 ENOX1 VWA1 MIER2 IFITM3 DCAF10 DZIP3 CST6 GNPTAB RBPJL PPP2R3A RGN GPHRA OTUD5 GPSM2 ZIC2 WASHC2C SIGIRR SDCCAG8
DNAJC22 RASSF7 TFDP1 WSB1 MAGEA2 DTD2 BPTF CCDC97 KMT5C TEX15 NAV3 SNX24 SLC41A3 TDG PWWP2B PPP1R14B DGCR2 KBTBD8 GRAMD1A ESRRA TSLIG3C FLYWCH1 KHDRBS1 CRADD

Low expression (99):
- NUDT18 (nudix hydrolase 18)
- SHB (SH2 domain containing adaptor protein B)
- GMDS (GDP-mannose 4,6-dehydratase)
- NFKBIA (NFKB inhibitor alpha)
- SGSH (N-sulfoglucosamine sulfohydrolase)
- ZNF195 (zinc finger protein 195)
- TRIM41 (tripartite motif containing 41)
- AZGP1 (alpha-2-glycoprotein 1, zinc-binding)
- ZNF264 (zinc finger protein 264)
- ZCCHC24 (zinc finger CCHC-type containing 24)
- ATP7B (ATPase copper transporting beta)
- BAIAP3 (BAI1 associated protein 3)
- MYL3 (myosin light chain 3)
- MARCKS (myristoylated alanine rich protein kinase C substrate)
- PCBD1 (pterin-4 alpha-carbinolamine dehydratase 1)
- TANK (TRAF family member associated NFKB activator)
- TFCP2L1 (transcription factor CP2 like 1)
- ARSD (arylsulfatase D)
- MXRA7 (matrix remodeling associated 7)
- CC2D2A (coiled-coil and C2 domain containing 2A)
- GINS2 (GINS complex subunit 2)
- CMTM4 (CKLF like MARVEL transmembrane domain containing 4)
- SC5D (sterol-C5-desaturase)
- ISCA2 (iron-sulfur cluster assembly 2)
- NUDT14 (nudix hydrolase 14)
- ELF4 (E74 like ETS transcription factor 4)
- CHCHD4 (coiled-coil-helix-coiled-coil-helix domain containing 4)
- TCTN2 (tectonic family member 2)
- RIN3 (Ras and Rab interactor 3)
- CALM2 (calmodulin 2)
- YAP1 (Yes1 associated transcriptional regulator)
- FAM3A (FAM3 metabolism regulating signaling molecule A)
- GATC (glutamyl-tRNA amidotransferase subunit C)
- F13A1 (coagulation factor XIII A chain)
- MCFD2 (multiple coagulation factor deficiency 2, ER cargo receptor complex subunit)
- TMEM63A (transmembrane protein 63A)
- FAM193A (family with sequence similarity 193 member A)
- PLAUR (plasminogen activator, urokinase receptor)
- TTC14 (tetratricopeptide repeat domain 14)
- ZNF276 (zinc finger protein 276)
- RNF123 (ring finger protein 123)
- DIPK1A (divergent protein kinase domain 1A)
- UBIAD1 (UbiA prenyltransferase domain containing 1)
- C18orf32 (chromosome 18 open reading frame 32)
- SRCIN1 (SRC kinase signaling inhibitor 1)
- GORAB (golgin, RAB6 interacting)
- SRD5A3 (steroid 5 alpha-reductase 3)
- BRPF3 (bromodomain and PHD finger containing 3)
- UQCRH (ubiquinol-cytochrome c reductase hinge protein)
- PTK2B (protein tyrosine kinase 2 beta)
- BMP4 (bone morphogenetic protein 4)
- DBI (diazepam binding inhibitor, acyl-CoA binding protein)
- ATG13 (autophagy related 13)
- EPB41L5 (erythrocyte membrane protein band 4.1 like 5)
- ATG4C (autophagy related 4C cysteine peptidase)
- DNM1L (dynamin 1L)
- PLIN2 (perilipin 2)
- BOK (BCL2 family apoptosis regulator BOK)
- SYT7 (synaptotagmin 7)
- SLC30A3 (solute carrier family 30 member 3)
- HSP90AA4P (heat shock protein 90 alpha family class A member 4, pseudogene)
- G2E3 (G2/M-phase specific E3 ubiquitin protein ligase)
- METTL26 (methyltransferase like 26)
- IRX4 (iroquois homeobox 4)
- LGALS1 (galectin 1)
- C12orf57 (chromosome 12 open reading frame 57)
- SMARCC2 (SWI/SNF related BAF chromatin remodeling complex subunit C2)
- MLLT3 (MLLT3 super elongation complex subunit)
- ATG2A (autophagy related 2A)
- RASSF3 (Ras association domain family member 3)
- FBXL14 (F-box and leucine rich repeat protein 14)
- NUS1 (NUS1 dehydrodolichyl diphosphate synthase subunit)
- MIS12 (MIS12 kinetochore complex component)
- DOHH (deoxyhypusine hydroxylase)
- SUCO (SUN domain containing ossification factor)
- HEXIM2 (HEXIM P-TEFb complex subunit 2)
- POLE4 (DNA polymerase epsilon 4, accessory subunit)
- RNF170 (ring finger protein 170)
- CKM (creatine kinase, M-type)
- DISP2 (dispatched RND transporter family member 2)
- TSC22D2 (TSC22 domain family member 2)
- RNPEPL1 (arginyl aminopeptidase like 1)
- H1-0 (H1.0 linker histone)
- NUCB1 (nucleobindin 1)
- DAAM1 (dishevelled associated activator of morphogenesis 1)
- BLOC1S4 (biogenesis of lysosomal organelles complex 1 subunit 4)
- AGPAT2 (1-acylglycerol-3-phosphate O-acyltransferase 2)
- ZFYVE26 (zinc finger FYVE-type containing 26)
- FBXW9 (F-box and WD repeat domain containing 9)
- SLX4 (SLX4 structure-specific endonuclease subunit)
- PFDN1 (prefoldin subunit 1)
- BTBD9 (BTB domain containing 9)
- ATP9B (ATPase phospholipid transporting 9B)
- BTBD8 (BTB domain containing 8)
- CENPU (centromere protein U)
- IL6ST (interleukin 6 cytokine family signal transducer)
- DMXL2 (Dmx like 2)
- HLA-F (major histocompatibility complex, class I, F)
- KDELR2 (KDEL endoplasmic reticulum protein retention receptor 2)
